Gene list: Berbamine (dihydrochloride)_SW 1088
Species: Homo sapiens
Database: Harmonizome dataset Tahoe Therapeutics Tahoe 100M Perturbation Atlas
Description: Berbamine (dihydrochloride) perturbation in SW 1088 cell line (Tahoe Therapeutics)
Set type: drug perturbation
Association: gene-drug perturbation associations by differential expression of gene following drug perturbation
Measurement: gene expression by RNA-seq

Increased expression (100):
- COL6A3 (collagen type VI alpha 3 chain)
- VIM (vimentin)
- IGFBP3 (insulin like growth factor binding protein 3)
- CXCL8 (C-X-C motif chemokine ligand 8)
- ZC3HAV1 (zinc finger CCCH-type containing, antiviral 1)
- B2M (beta-2-microglobulin)
- HSP90AB1 (heat shock protein 90 alpha family class B member 1)
- TRIO (trio Rho guanine nucleotide exchange factor)
- SPARC (secreted protein acidic and cysteine rich)
- PLOD2 (procollagen-lysine,2-oxoglutarate 5-dioxygenase 2)
- F3 (coagulation factor III, tissue factor)
- PHLDA1 (pleckstrin homology like domain family A member 1)
- COL1A1 (collagen type I alpha 1 chain)
- MAP4K4 (mitogen-activated protein kinase kinase kinase kinase 4)
- ERRFI1 (ERBB receptor feedback inhibitor 1)
- ANXA5 (annexin A5)
- PKM (pyruvate kinase M1/2)
- ASPH (aspartate beta-hydroxylase)
- RASAL2 (RAS protein activator like 2)
- FN1 (fibronectin 1)
- AKAP12 (A-kinase anchoring protein 12)
- PCBP2 (poly(rC) binding protein 2)
- COL1A2 (collagen type I alpha 2 chain)
- FAM13A (family with sequence similarity 13 member A)
- AGAP1 (ArfGAP with GTPase domain, ankyrin repeat and PH domain 1)
- PABPC1 (poly(A) binding protein cytoplasmic 1)
- CALU (calumenin)
- KLF7 (KLF transcription factor 7)
- ARRDC3 (arrestin domain containing 3)
- ERBIN (erbb2 interacting protein)
- RTN4 (reticulon 4)
- JMJD1C (jumonji domain containing 1C)
- HSP90AA1 (heat shock protein 90 alpha family class A member 1)
- DLG1 (discs large MAGUK scaffold protein 1)
- IGF2BP3 (insulin like growth factor 2 mRNA binding protein 3)
- MAP1B (microtubule associated protein 1B)
- NCOR1 (nuclear receptor corepressor 1)
- YWHAE (tyrosine 3-monooxygenase/tryptophan 5-monooxygenase activation protein epsilon)
- MAP4 (microtubule associated protein 4)
- ATP13A3 (ATPase 13A3)
- DDIT4 (DNA damage inducible transcript 4)
- SEPTIN7 (septin 7)
- RAP1B (RAP1B, member of RAS oncogene family)
- HSPD1 (heat shock protein family D (Hsp60) member 1)
- POTEF (POTE ankyrin domain family member F)
- UGCG (UDP-glucose ceramide glucosyltransferase)
- KTN1 (kinectin 1)
- ENO1 (enolase 1)
- SEPTIN9 (septin 9)
- TFPI (tissue factor pathway inhibitor)
- EGFR (epidermal growth factor receptor)
- SRRM2 (serine/arginine repetitive matrix 2)
- SCD (stearoyl-CoA desaturase)
- HYCC1 (hyccin PI4KA lipid kinase complex subunit 1)
- FNDC3B (fibronectin type III domain containing 3B)
- PDIA3 (protein disulfide isomerase family A member 3)
- ASAP1 (ArfGAP with SH3 domain, ankyrin repeat and PH domain 1)
- TAX1BP1 (Tax1 binding protein 1)
- KIF13A (kinesin family member 13A)
- HUWE1 (HECT, UBA and WWE domain containing E3 ubiquitin protein ligase 1)
- TENT2 (terminal nucleotidyltransferase 2)
- COPA (coat protein complex I subunit alpha)
- DST (dystonin)
- RSRC2 (arginine and serine rich coiled-coil 2)
- FOSL1 (FOS like 1, AP-1 transcription factor subunit)
- MKLN1 (muskelin 1)
- MYOF (myoferlin)
- RAB8B (RAB8B, member RAS oncogene family)
- HELZ (helicase with zinc finger)
- NAMPT (nicotinamide phosphoribosyltransferase)
- PDIA6 (protein disulfide isomerase family A member 6)
- RIOK3 (RIO kinase 3)
- WDR41 (WD repeat domain 41)
- RPS12 (ribosomal protein S12)
- MAP4K5 (mitogen-activated protein kinase kinase kinase kinase 5)
- CLASP1 (cytoplasmic linker associated protein 1)
- ADM (adrenomedullin)
- RAB1A (RAB1A, member RAS oncogene family)
- ARPC2 (actin related protein 2/3 complex subunit 2)
- CLIC4 (CLIC family member 4)
- RND3 (Rho family GTPase 3)
- CDK6 (cyclin dependent kinase 6)
- FLNA (filamin A)
- CTNNA1 (catenin alpha 1)
- EMP1 (epithelial membrane protein 1)
- PPP1R15A (protein phosphatase 1 regulatory subunit 15A)
- ANKRD11 (ankyrin repeat domain 11)
- PTMA (prothymosin alpha)
- OPTN (optineurin)
- MARCKS (myristoylated alanine rich protein kinase C substrate)
- VPS54 (VPS54 subunit of GARP complex)
- CALD1 (caldesmon 1)
- MMAB (metabolism of cobalamin associated B)
- GBE1 (1,4-alpha-glucan branching enzyme 1)
- CYP51A1 (cytochrome P450 family 51 subfamily A member 1)
- GNAI3 (G protein subunit alpha i3)
- PACS1 (phosphofurin acidic cluster sorting protein 1)
- RBFOX2 (RNA binding fox-1 homolog 2)
- ATP2B1 (ATPase plasma membrane Ca2+ transporting 1)
- ZC3H11A (zinc finger CCCH-type containing 11A)

Decreased expression (100):
GAPDH, HSPA5, MT2A, HSP90B1, TMSB10, SMYD3, TGFBI, SDC4, ZMYND8, PRELID2, ITPR1, ANKIB1, CANX, HMGA2, COG6, RAD51B, ERC2, MT1X, CALR, BTBD9, HLA-B, WDPCP, STC1, AHNAK, ARL6IP1,
SOD2, P4HA2, FNIP1, UMAD1, ALK, TPT1, PTGES2, LOX, CA12, ELL2, TMEM263, COL6A1, AP3B1, SLC4A7, RPL34, PDE4D, PDCD6IP, ZBTB20, BBS9, PAFAH1B1, JPH2, RALY, BDP1, MORF4L2, ANKRD17,
GFPT2, ITFG1, ZC3H13, GOLGB1, NFX1, ANKHD1, GPR107, SPDYA, CEMIP, PDLIM5, AGO3, PRRC1, HIVEP3, COG5, MYSM1, EXOC4, COL6A2, PDIA4, HIPK2, FAM13B, NSD3, TIMP3, SUB1, HDLBP, NDFIP1,
STAG2, FTL, TTC3, VEZT, HPCAL1, P4HA1, TMED9, PMM2, CSMD2, XPO1, RPL35A, SCLT1, EIF2A, TOMM7, ELP4, BRAF, PLEKHA8, PFKFB4, MICAL3, HECTD4, STK17A, PPFIBP1, APOLD1, MAPK8, SETD5
